Organism: Homo sapiens
Source: CM4AI KOLF21J CRISPRi Gene Perturbation Atlas, Harmonizome

Up-regulated genes (220):
CLCNKA, C2CD2L, MYBPHL, KCTD17, PAX7, KCNE1, BMP5, NLRP9, DEFB1, PLEKHS1, HEY1, PRAP1, KCNA7, NOAZFP, VWA7, ARFIP1, OR56A3, IL3RA, TEKT1, PHOSPHO1, CTXN3, MC5R, MTARC1, SIM1, HES7,
BLOC1S2, BIN2, GLOD5, OR4M2, ARMCX6, PIGB, WASHC1, SFTPD, TAS2R1, CERK, HIPK4, RMI2, CYP2F1, NGEF, WDR97, ADAM2, RNF145, TBC1D21, IQCN, IQGAP3, CBLIF, ACRBP, CRH, SACK1F, GATA1,
WT1, MITD1, KLK15, RTN4RL1, COLEC10, CD86, CXCL16, GPRC5A, C8orf74, ALOX15B, CFAP184, TMEM94, LPAR5, SLC60A1, ODF4, SSTR1, ATP2A2, PRICKLE3, ZNF43, PCDHB11, ZBTB46, FADS6, PPP1R14C, HNRNPLL, CUX1,
ZNF593OS, SPMIP9, CLPSL1, OTP, RECQL, DAPL1, LCP1, MAGEA3, PAX9, CD19, LDLRAD2, ZNG1F, DBH, LRRC46, ATOH7, SART1, CISH, TNFSF15, DMRT2, TAF9B, MUSK, FRMD4A, HES3, CXCR6, SPEF1,
PHF8, ZBBX, CNTN5, SIX6, PIK3R6, TBX20, EGR2, SACK1E, FAM178B, ELK3, ITGB7, F5, STAP1, CALHM1, AGFG1, IL11RA, GJB5, ATXN3L, H2AC1, SPX, BPIFC, MPIG6B, CCT5, TMEM132D, GATA2,
COL7A1, TTLL6, JCHAIN, INSRR, H4C14, ADRA1D, CD209, CHRD, SLC31A2, SPATA16, SCGB1A1, LRRC61, PSTPIP1, RRAD, F2RL2, ST8SIA4, CYP27B1, FAM151A, NOTUM, OR1B1, FOSB, UPK3B, PPP1R9A, KCNA5, BLNK,
GHRHR, PLIN4, DNAH12, SLC36A3, ARHGEF2, GFRA3, MS4A12, FETUB, GTF2A1L, KCNH1, PRRX1, CER1, LRRC56, SERPINB4, GJC2, CNOT9, CYP2C19, GMCL2, FAM107A, USH1G, NEUROG3, TMEM191C, FARSA, MYO1A, CRHR1,
SEMA4A, APOB, CTSW, LYNX1, TRMT1, SPAAR, ABCC9, STAB1, MGP, DGCR6, RNF157, CYP2A13, FANCF, H1-6, KLK4, CTSS, ASMT, AVP, PADI3, LOC124905976, FUT3, GJA5, TRIM67, C1GALT1C1L, GPR37L1,
C6orf89, GMNC, GNPTAB, OXT, MYADML2, PTBP1, H4C1, ENTPD3, HMOX1, PNMA6F, C1orf162, EPB42, P4HB, KRTAP5-2, BHLHA9, LORICRIN, NAP1L5, ZNF10, DCDC2B, MUC22

Silenced gene: ITGB1BP1
